Organism: Mus musculus
Source: Enrichr library SysMyo Muscle Gene Sets
Set type: genes differentially expressed in disease samples or models against controls
Resource: http://sys-myo.rhcloud.com/

Up-regulated or higher (74):
- Ddx54 (DEAD box helicase 54)
- Slc36a1 (solute carrier family 36 (proton/amino acid symporter), member 1)
- Rai14 (retinoic acid induced 14)
- Zfp335 (zinc finger protein 335)
- 5330426L24Rik (RIKEN cDNA 5330426L24 gene)
- Tmed5 (transmembrane p24 trafficking protein 5)
- Sacm1l (SAC1 suppressor of actin mutations 1-like (yeast))
- Ranbp9 (RAN binding protein 9)
- Lpcat3 (lysophosphatidylcholine acyltransferase 3)
- Hsd17b4 (hydroxysteroid (17-beta) dehydrogenase 4)
- Eci2 (enoyl-Coenzyme A delta isomerase 2)
- Ube2o (ubiquitin-conjugating enzyme E2O)
- Ackr3 (atypical chemokine receptor 3)
- Map3k6 (mitogen-activated protein kinase kinase kinase 6)
- Slc38a2 (solute carrier family 38, member 2)
- Igf2bp2 (insulin-like growth factor 2 mRNA binding protein 2)
- Dcun1d3 (defective in cullin neddylation 1 domain containing 3)
- Krcc1 (lysine-rich coiled-coil 1)
- Gdf9 (growth differentiation factor 9)
- Zfp397 (zinc finger protein 397)
- Mrpl18 (mitochondrial ribosomal protein L18)
- Ndc80 (NDC80 kinetochore complex component)
- Zfyve16 (zinc finger, FYVE domain containing 16)
- Syt3 (synaptotagmin III)
- Timp4 (tissue inhibitor of metalloproteinase 4)
- Picalm (phosphatidylinositol binding clathrin assembly protein)
- Phc2 (polyhomeotic 2)
- Rragc (Ras-related GTP binding C)
- Baz1a (bromodomain adjacent to zinc finger domain 1A)
- Jdp2 (Jun dimerization protein 2)
- Cideb (cell death-inducing DNA fragmentation factor, alpha subunit-like effector B)
- Plin2 (perilipin 2)
- Capn2 (calpain 2)
- Txndc17 (thioredoxin domain containing 17)
- Sap30 (Sin3A associated protein 30)
- Ucp2 (uncoupling protein 2 (mitochondrial, proton carrier))
- Acox1 (acyl-Coenzyme A oxidase 1, palmitoyl)
- Larp4 (La ribonucleoprotein 4)
- Isg20 (interferon-stimulated protein)
- Asb9 (ankyrin repeat and SOCS box-containing 9)
- Cat (catalase)
- Gon4l (gon-4 like)
- Tex48 (testis expressed 48)
- Mlycd (malonyl-CoA decarboxylase)
- Crat (carnitine acetyltransferase)
- Isg20l2 (interferon stimulated exonuclease gene 20-like 2)
- Kcnk13 (potassium channel, subfamily K, member 13)
- Slc25a20 (solute carrier family 25 (mitochondrial carnitine/acylcarnitine translocase), member 20)
- Taf2 (TATA-box binding protein associated factor 2)
- Slc25a37 (solute carrier family 25, member 37)
- Sycp3 (synaptonemal complex protein 3)
- Gypa (glycophorin A)
- Zbtb11 (zinc finger and BTB domain containing 11)
- Cyp4b1 (cytochrome P450, family 4, subfamily b, polypeptide 1)
- Adam12 (ADAM metallopeptidase domain 12)
- Ide (insulin degrading enzyme)
- Tgm2 (transglutaminase 2, C polypeptide)
- Zyx (zyxin)
- Dusp16 (dual specificity phosphatase 16)
- Agpat3 (1-acylglycerol-3-phosphate O-acyltransferase 3)
- Scpep1 (serine carboxypeptidase 1)
- Noct (nocturnin)
- Tent5c (terminal nucleotidyltransferase 5C)
- Alas2 (aminolevulinic acid synthase 2, erythroid)
- Clstn3 (calsyntenin 3)
- Rcan1 (regulator of calcineurin 1)
- Slc3a2 (solute carrier family 3 (activators of dibasic and neutral amino acid transport), member 2)
- Uck2 (uridine-cytidine kinase 2)
- Snca (synuclein, alpha)
- Ankub1 (ankyrin repeat and ubiquitin domain containing 1)
- Hmgcs1 (3-hydroxy-3-methylglutaryl-Coenzyme A synthase 1)
- Atp6v0a2 (ATPase, H+ transporting, lysosomal V0 subunit A2)
- Negr1 (neuronal growth regulator 1)
- Gm12689 (predicted gene 12689)

Gene list: MGS1483 Murine skel muscle high fat diet 18wk v 12wk E-TABM-1039
Study: E-TABM-1039
